HNF4A KO MOUSE GSE3124 CREEDSID GENE 200
Mus musculus, Enrichr library TF Perturbations Followed by Expression

Study: GSE3124
Set type: genes differentially expressed after knockdown, knockout, mutation or overexpression of the named gene
Resource: http://www.ncbi.nlm.nih.gov/geo/

Up-regulated or higher (189):
Nhsl2, Rps15, Vamp8, Rpl27a, Rps21, Cdk5r1, Ceacam1, Tmsb10, Lsr, Bcl2l15, Tuba1b, Loxl1, Myl9, Sds, Rps15a, Dnajb11, G6pc1, Eif5a, Wfikkn1, Casp6, Agr2, Klk1, Ephx2, Bax, Dynll1,
Hoxc9, Eif4a2, Gstp1, Clic1, Zg16, Tmsb4x, Ndufa1, Gpx2, Serinc3, Lrp5, Gpx1, Prdx5, Rpl10, Cystm1, Sdc4, Gbp4, Cpa1, Ddx39b, Muc3a, Spint2, Uqcrh, Rps24, Cd14, Cyth3, Rac3,
Reg3g, Slc28a2, Ndufc2, Reg4, Clps, Apcs, Fcgbp, Utf1, Rps28, Cxcl13, Lgals3, Klhl36, Spink4, Abcg5, Igflr1, St3gal4, Ifi30, Cox4i1, Krt27, Apoa4, Fxyd3, Tff3, Pou3f2, Id1, Gjb4,
Frat2, Pla2g2e, CLCA3P, Cd74, Cap1, Apoc3, Snx17, Rpl37a, Cd164, Mpp2, Hmgcs2, Guca2a, St14, Eif3f, Ptma, Pdcd4, Ctss, Tspan3, Btg1, Gabarap, Rpl19, Ptk7, Btbd3, Rpl13, Tm4sf20,
Smr3a, Rps5, Dgat2, Tceal9, Lgals9, Tifa, Creb3l3, Nupr1, Elob, Cox17, B2m, Prr13, Krt18, H2az1, Clu, Grk2, Hopx, Atp5f1d, Eno1, Ndufb5, Pkm, Ndufa7, Retnlb, Uap1l1, Pfn1,
Rfk, Gga2, Bsnd, Lgals2, Pebp1, Mrps18a, Dmbt1, Grb2, Gpd2, Rpl24, Sag, Sec61g, Prom1, Gpr3, Nfkbia, H1f10, Rnase4, Mptx1, Slc12a2, Atoh8, Tmem176b, Itln1, Dab2ip, Exosc4, Emg1,
Uqcrb, Slc6a13, Chga, Adcy4, H2bc4, Eps8l3, Atp5pd, Ptger1, Elf3, Lypd8, Cox5b, Cilp2, Leap2, ADH1A, Egfl8, Il18, Apoe, Mmp7, Zyx, Rps26, Gapdh, Rps3, Smpdl3b, GUCY2EP, Tuba1a,
Jund, Chgb, Tsks, Mapk13, Uqcr10, Aldob, Rack1, Rpl39, Ndufa3, S100a11, Chic2, Muc13, Cd24a, Rnf186

Down-regulated or lower (298):
Aadac, Abcb4, Abcd3, Abcg2, Acaa2, Acadm, Acadvl, Ace2, Aco1, Acox1, Acsl5, Actb, Actg1, Actr2, Actrt1, Acy1, Ada, Adh4, Ak3, Aldh1a1, Aldh1b1, Aldh3a2, Aldh9a1, Amn, Ankrd33,
Anpep, Anxa13, Anxa4, Aoc1, Apoa1, Aqp1, Por, Arg2, Arpc3, Aspa, Atp5f1b, Atp5mc3, Bsg, Bst1, Calm1, Calml4, Calr, Canx, Casp7, Cat, Cbr1, Ccl25, Ccl5, Ccs, Cct6a,
Cd81, Cdh1, Cdh17, Cenpv, Cept1, Cgref1, Chchd2l2, Chdh, Ckb, CKMT1A, Cldn7, Clta, Cltc, Cmbl, Cnbp, Cndp2, Copa, Coxfa4, Cps1, Crip1, Gip, Scp2, Cth, Ctsz, Cubn,
Cyb5r3, Cyc1, Cyfip1, Cyp4b1, Dazap2, Ddc, Dgat1, Dnase1, Gpt, Dpep1, Dpp4, Dstn, Dync1li1, Eci1, Eef1a1, Eef1b2, Eef2, Enpep, Epcam, Esd, Etfa, Etfdh, Ezr, Fabp1, Fabp2,
Fam151a, Fau, Fth1, Gclc, Gipc2, Gltp, Glud1, Gna11, Gng12, Gpcpd1, Gpd1, Gsta1, Gsta3, Gstm1, Gstm3, Gsto1, Gzma, H2az2, H3f3b, Hadha, Hadhb, Hexb, Hint1, Hkdc1, Hmgcs1,
Hnrnpd, Hpgd, Hsd17b11, Hsd17b4, Hsp90b1, Idh1, Il23a, Itpk1, Junb, Mpp1, Krt19, Krt20, Krt8, Lap3, Lct, Ldha, Lgals4, Lrrc59, Lypla1, Maoa, Mapk6, Marchf6, Mbnl1, Mcfd2, Mdh2,
Me2, Mep1b, Mertk, Mgst1, Mgst2, Mme, Mocs2, Mogat2, Mpnd, Mrfap1, Mrpl39, Ms4a10, Msmo1, MT2A, Myh14, Myo5b, Naca, Nars1, Nat8, Ndufa6, Ndufab1, Ndufb6, Neat1, Nherf1, Nipsnap3b,
Nqo1, Nt5c, Nts, Oat, Ostc, Otc, P4hb, Pcbp1, Pck1, Pdzk1, Peli1, Pepd, Ggt1, Pgrmc1, Phgr1, Phyh, Picalm, Pla2g2a, Plac8, Plbd1, Plgrkt, Plin3, Pls1, Polr2k, Pomp,
Ppia, Ppp1cc, Prap1, Prpsap1, Prxl2b, Psma3, Psma4, Psme2, Ptgr1, Pmp22, Pygm, Qdpr, Rab1a, Rab5c, Rab8a, Rbm47, Reep6, Reg3a, Retsat, Rpl13a, Rpl14, Rpl21, Rpl23, Rpl26, Rpl3,
Rpl35a, Rpl36a, Rpl38, Rpl4, Rps14, Rps23, Rps27a, Rps29, Rps4x, Rps7, Rps8, S100a10, Sar1b, Scin, Sec14l2, Sec23a, Selenop, Sem1, Sfmbt2, Sgk1, Slc15a1, Slc22a1, Slc25a10, Slc25a15, Slc25a20,
Slc27a2, Slc27a4, Slc2a2, Slc37a4, Slc3a2, Slc47a1, Slc4a7, Slc51a, Slc5a1, Slc7a7, Slc7a8, Slc7a9, Soat2, Sod1, Sptssa, Srsf5, Stk17b, Sucla2, Sult1b1, SULT1D1P, Synj2bp, Me1, Tkfc, Tm4sf5, Tm6sf2,
Tma7, Tmbim6, Tmem230, Tmem50b, Tmigd1, Tpd52, Tpt1, Treh, Tspan8, Tstd1, Txndc17, Ubc, Ugdh, Ugt1a10, Ugt2a3, Vdac2, Vil1, Vmp1, Vnn1, Xpnpep1, Xpnpep2, Ybx3, Zmynd10
